Pimitespib_COLO 205
Homo sapiens, Harmonizome dataset Tahoe Therapeutics Tahoe 100M Perturbation Atlas

Pimitespib perturbation in COLO 205 cell line (Tahoe Therapeutics)

Set type: drug perturbation
Association: gene-drug perturbation associations by differential expression of gene following drug perturbation
Measurement: gene expression by RNA-seq

Increased expression (100):
- LMO7 (LIM domain 7)
- AKAP13 (A-kinase anchoring protein 13)
- MACC1 (MET transcriptional regulator MACC1)
- HSP90AA1 (heat shock protein 90 alpha family class A member 1)
- B2M (beta-2-microglobulin)
- TSC22D1 (TSC22 domain family member 1)
- SPTBN1 (spectrin beta, non-erythrocytic 1)
- YWHAZ (tyrosine 3-monooxygenase/tryptophan 5-monooxygenase activation protein zeta)
- B4GALT5 (beta-1,4-galactosyltransferase 5)
- MAN1A1 (mannosidase alpha class 1A member 1)
- GCLC (glutamate-cysteine ligase catalytic subunit)
- LCN2 (lipocalin 2)
- MYO1E (myosin IE)
- EPS8 (EGFR pathway substrate 8, signaling adaptor)
- SLC12A2 (solute carrier family 12 member 2)
- HSPH1 (heat shock protein family H (Hsp110) member 1)
- ITGA2 (integrin subunit alpha 2)
- ADAM10 (ADAM metallopeptidase domain 10)
- PDIA3 (protein disulfide isomerase family A member 3)
- TXNRD1 (thioredoxin reductase 1)
- TMC5 (transmembrane channel like 5)
- CXCL8 (C-X-C motif chemokine ligand 8)
- SMAD3 (SMAD family member 3)
- CTNNB1 (catenin beta 1)
- EREG (epiregulin)
- MAP7 (microtubule associated protein 7)
- HKDC1 (hexokinase domain containing 1)
- UBC (ubiquitin C)
- TJP1 (tight junction protein 1)
- PTBP3 (polypyrimidine tract binding protein 3)
- IRS2 (insulin receptor substrate 2)
- N4BP2L2 (NEDD4 binding protein 2 like 2)
- TNFRSF21 (TNF receptor superfamily member 21)
- ZNF292 (zinc finger protein 292)
- MAP4K4 (mitogen-activated protein kinase kinase kinase kinase 4)
- FTH1 (ferritin heavy chain 1)
- SIPA1L2 (signal induced proliferation associated 1 like 2)
- DIAPH1 (diaphanous related formin 1)
- ERC2 (ELKS/RAB6-interacting/CAST family member 2)
- LRCH1 (leucine rich repeats and calponin homology domain containing 1)
- EXT1 (exostosin glycosyltransferase 1)
- UBR2 (ubiquitin protein ligase E3 component n-recognin 2)
- KYNU (kynureninase)
- XDH (xanthine dehydrogenase)
- FOS (Fos proto-oncogene, AP-1 transcription factor subunit)
- BCLAF1 (BCL2 associated transcription factor 1)
- HSP90AB1 (heat shock protein 90 alpha family class B member 1)
- TRIM2 (tripartite motif containing 2)
- YBX3 (Y-box binding protein 3)
- MYO10 (myosin X)
- NFKB1 (nuclear factor kappa B subunit 1)
- ARIH1 (ariadne RBR E3 ubiquitin protein ligase 1)
- IFIT2 (interferon induced protein with tetratricopeptide repeats 2)
- PDZD8 (PDZ domain containing 8)
- IFNGR1 (interferon gamma receptor 1)
- APP (amyloid beta precursor protein)
- NFKBIZ (NFKB inhibitor zeta)
- FTL (ferritin light chain)
- MAP3K5 (mitogen-activated protein kinase kinase kinase 5)
- CPEB4 (cytoplasmic polyadenylation element binding protein 4)
- ERO1A (endoplasmic reticulum oxidoreductase 1 alpha)
- RNF149 (ring finger protein 149)
- DSCAM (DS cell adhesion molecule)
- UBL3 (ubiquitin like 3)
- MED13 (mediator complex subunit 13)
- PPP1R15A (protein phosphatase 1 regulatory subunit 15A)
- BCL2L1 (BCL2 like 1)
- ERBIN (erbb2 interacting protein)
- DSTN (destrin, actin depolymerizing factor)
- EHF (ETS homologous factor)
- PABPC1 (poly(A) binding protein cytoplasmic 1)
- TMEM65 (transmembrane protein 65)
- TM4SF19 (transmembrane 4 L six family member 19)
- ANKRD12 (ankyrin repeat domain 12)
- PKM (pyruvate kinase M1/2)
- B3GNT5 (UDP-GlcNAc:betaGal beta-1,3-N-acetylglucosaminyltransferase 5)
- ASPH (aspartate beta-hydroxylase)
- ZBTB43 (zinc finger and BTB domain containing 43)
- GPCPD1 (glycerophosphocholine phosphodiesterase 1)
- CMPK1 (cytidine/uridine monophosphate kinase 1)
- TNFAIP3 (TNF alpha induced protein 3)
- SRRM2 (serine/arginine repetitive matrix 2)
- HSPA9 (heat shock protein family A (Hsp70) member 9)
- TPM3 (tropomyosin 3)
- SIK3 (SIK family kinase 3)
- SMURF1 (SMAD specific E3 ubiquitin protein ligase 1)
- ARL5B (ARF like GTPase 5B)
- AHI1 (Abelson helper integration site 1)
- ADAR (adenosine deaminase RNA specific)
- RICTOR (RPTOR independent companion of MTOR complex 2)
- RFFL (ring finger and FYVE like domain containing E3 ubiquitin protein ligase)
- DUSP10 (dual specificity phosphatase 10)
- P4HA1 (prolyl 4-hydroxylase subunit alpha 1)
- OCLN (occludin)
- AKAP9 (A-kinase anchoring protein 9)
- EIF4G1 (eukaryotic translation initiation factor 4 gamma 1)
- SLK (STE20 like kinase)
- GFPT1 (glutamine--fructose-6-phosphate transaminase 1)
- ERN1 (endoplasmic reticulum to nucleus signaling 1)
- SH3RF1 (SH3 domain containing ring finger 1)

Decreased expression (100):
CYP3A5, TPT1, INTS6, NPSR1, PTMA, STAT1, GMDS, SQSTM1, NDRG1, PLSCR2, XAF1, TRIO, AGAP1, MUC20, PRKCA, ARHGAP26, GBE1, SP100, WSB1, HCN1, ACTG1, MAML2, CHST11, RAD51B, AHNAK,
IGF1R, PRELID2, RIGI, HLA-B, CSTPP1, ZMYND8, ZKSCAN1, RRBP1, FNDC3B, H1-0, HNRNPH1, SCD, GRIN2B, STS, MT2A, DNAJC15, RPL31, NCOA7, SSH2, ARHGEF38, RBM39, RPL35A, BTBD9, DSCAML1, PARP14,
MBD5, HSPA5, MLPH, ANKRD10, SAMD12, SORBS1, TFRC, JUN, PPP6R3, TBC1D22A, DIAPH3, BICRAL, ACTN4, NKD1, PPARGC1A, VOPP1, MUC13, RFC3, FBXO39, RPL37A, SYNE2, OAS2, HDAC4, AP3B1, DENND1A,
B3GALT5, FUS, SLC38A2, CLYBL, BABAM2, UBR5, PATJ, LDLRAD4, EGLN3, TSHZ2, ZBTB20, EPB41L1, STK39, POF1B, SLC16A3, SMC4, CEMIP, RPLP2, PDE4D, PLA2G2A, TM4SF1, LLGL2, VIM, OAS1, RUNX1
